Perturb_2333_KD_SNRPE_SRP268983
Homo sapiens, Harmonizome dataset PerturbAtlas Signatures of Differentially Expressed Genes for Gene Perturbations

KD perturbation targeting SNRPE in breast cancer cell BT-549 cell line (Study accession: SRP268983) (PerturbAtlas)

Set type: gene perturbation
Association: gene-gene perturbation associations by differential expression of gene A following perturbation of gene B
Measurement: gene expression by RNA-seq

Increased expression (11):
MRPS7, PAQR4, FBXO11, MED31, NOX1, DMTF1, MRPS14, FSD2, METTL5, PKMYT1, COXFA4L2

Decreased expression (12):
SLC39A5, SLC25A26, COG5, MAP3K15, NKX6-2, FZR1, SLC7A6OS, SETD6, PCSK7, ZNF385C, SZT2, SIK2
